Organism: Homo sapiens
Source: Harmonizome dataset Tahoe Therapeutics Tahoe 100M Perturbation Atlas
Set type: drug perturbation
Association: gene-drug perturbation associations by differential expression of gene following drug perturbation
Measurement: gene expression by RNA-seq

Increased expression (100):
- IGF2 (insulin like growth factor 2)
- EEF2 (eukaryotic translation elongation factor 2)
- CITED2 (Cbp/p300 interacting transactivator with ED-rich tail 2)
- FTH1 (ferritin heavy chain 1)
- SLC38A2 (solute carrier family 38 member 2)
- PFN1 (profilin 1)
- LOC102724023 (glutamine amidotransferase class 1 domain containing 3B)
- EGR1 (early growth response 1)
- HDAC9 (histone deacetylase 9)
- PABPC1 (poly(A) binding protein cytoplasmic 1)
- BNIP3L (BCL2 interacting protein 3 like)
- COPA (coat protein complex I subunit alpha)
- NUP58 (nucleoporin 58)
- VIM (vimentin)
- P4HB (prolyl 4-hydroxylase subunit beta)
- UBASH3B (ubiquitin associated and SH3 domain containing B)
- TOP2A (DNA topoisomerase II alpha)
- PCBP1 (poly(rC) binding protein 1)
- NCEH1 (neutral cholesterol ester hydrolase 1)
- PHLDA1 (pleckstrin homology like domain family A member 1)
- FLNA (filamin A)
- ERBIN (erbb2 interacting protein)
- MBNL1 (muscleblind like splicing regulator 1)
- GBE1 (1,4-alpha-glucan branching enzyme 1)
- CXCL8 (C-X-C motif chemokine ligand 8)
- VMP1 (vacuole membrane protein 1)
- NFAT5 (nuclear factor of activated T cells 5)
- HSP90AA1 (heat shock protein 90 alpha family class A member 1)
- HMGA1 (high mobility group AT-hook 1)
- SF3B1 (splicing factor 3b subunit 1)
- SREK1 (splicing regulatory glutamic acid and lysine rich protein 1)
- RBM25 (RNA binding motif protein 25)
- PRPF8 (pre-mRNA processing factor 8)
- DDAH1 (dimethylarginine dimethylaminohydrolase 1)
- PCBP2 (poly(rC) binding protein 2)
- SLC4A7 (solute carrier family 4 member 7)
- FGG (fibrinogen gamma chain)
- KLF6 (KLF transcription factor 6)
- RAD51B (RAD51 paralog B)
- STC1 (stanniocalcin 1)
- BIRC6 (baculoviral IAP repeat containing 6)
- RAB7A (RAB7A, member RAS oncogene family)
- KYNU (kynureninase)
- KIF5B (kinesin family member 5B)
- PAWR (pro-apoptotic WT1 regulator)
- KLF7 (KLF transcription factor 7)
- CDK2AP2 (cyclin dependent kinase 2 associated protein 2)
- EDIL3 (EGF like and discoidin domains 3)
- GOLPH3 (golgi phosphoprotein 3)
- NPC1 (NPC intracellular cholesterol transporter 1)
- UBAP2L (ubiquitin associated protein 2 like)
- HERC4 (HECT and RLD domain containing E3 ubiquitin protein ligase 4)
- TGFB2 (transforming growth factor beta 2)
- MYO19 (myosin XIX)
- KDELR1 (KDEL endoplasmic reticulum protein retention receptor 1)
- GNAI1 (G protein subunit alpha i1)
- TMEM87A (transmembrane protein 87A)
- RNASEH2A (ribonuclease H2 subunit A)
- ACTN1 (actinin alpha 1)
- MKI67 (marker of proliferation Ki-67)
- ACTG1 (actin gamma 1)
- MARCHF4 (membrane associated ring-CH-type finger 4)
- NFE2L1 (NFE2 like bZIP transcription factor 1)
- SRRM2 (serine/arginine repetitive matrix 2)
- SBF2 (SET binding factor 2)
- HUWE1 (HECT, UBA and WWE domain containing E3 ubiquitin protein ligase 1)
- CCNL1 (cyclin L1)
- RCOR1 (REST corepressor 1)
- PTPN12 (protein tyrosine phosphatase non-receptor type 12)
- PPP3CA (protein phosphatase 3 catalytic subunit alpha)
- MITF (melanocyte inducing transcription factor)
- EIF2S2 (eukaryotic translation initiation factor 2 subunit beta)
- YTHDC1 (YTH N6-methyladenosine RNA binding protein C1)
- NTN4 (netrin 4)
- PRRC2A (proline rich coiled-coil 2A)
- ZNF277 (zinc finger protein 277)
- P3H2 (prolyl 3-hydroxylase 2)
- PRR16 (proline rich 16)
- AP1G1 (adaptor related protein complex 1 subunit gamma 1)
- FLNB (filamin B)
- PITPNB (phosphatidylinositol transfer protein beta)
- NFIB (nuclear factor I B)
- LDHA (lactate dehydrogenase A)
- TBC1D19 (TBC1 domain family member 19)
- ITGB5 (integrin subunit beta 5)
- AHR (aryl hydrocarbon receptor)
- NUP153 (nucleoporin 153)
- RIOK1 (RIO kinase 1)
- GPRC5A (G protein-coupled receptor class C group 5 member A)
- MMADHC (metabolism of cobalamin associated D)
- CHN1 (chimerin 1)
- AUP1 (AUP1 lipid droplet regulating VLDL assembly factor)
- LAMA5 (laminin subunit alpha 5)
- MYC (MYC proto-oncogene, bHLH transcription factor)
- UPF2 (UPF2 regulator of nonsense mediated mRNA decay)
- CYB5R3 (cytochrome b5 reductase 3)
- TPR (translocated promoter region, nuclear basket protein)
- VEZT (vezatin, adherens junctions transmembrane protein)
- RAB6A (RAB6A, member RAS oncogene family)
- BICC1 (BicC family RNA binding protein 1)

Decreased expression (100):
- GAPDH (glyceraldehyde-3-phosphate dehydrogenase)
- HSPA5 (heat shock protein family A (Hsp70) member 5)
- RPL19 (ribosomal protein L19)
- MT2A (metallothionein 2A)
- TFPI2 (tissue factor pathway inhibitor 2)
- PTMA (prothymosin alpha)
- PDE4D (phosphodiesterase 4D)
- TM4SF1 (transmembrane 4 L six family member 1)
- IER3 (immediate early response 3)
- RPS21 (ribosomal protein S21)
- EIF1 (eukaryotic translation initiation factor 1)
- HSP90B1 (heat shock protein 90 beta family member 1)
- AP2B1 (adaptor related protein complex 2 subunit beta 1)
- FTL (ferritin light chain)
- TPT1 (tumor protein, translationally-controlled 1)
- RPS6 (ribosomal protein S6)
- AHNAK (AHNAK nucleoprotein)
- AKAP12 (A-kinase anchoring protein 12)
- GRAMD1B (GRAM domain containing 1B)
- ASPH (aspartate beta-hydroxylase)
- S100A10 (S100 calcium binding protein A10)
- CALM2 (calmodulin 2)
- HNRNPU (heterogeneous nuclear ribonucleoprotein U)
- RPLP1 (ribosomal protein lateral stalk subunit P1)
- RPS25 (ribosomal protein S25)
- RPS4Y1 (ribosomal protein S4 Y-linked 1)
- HNRNPA2B1 (heterogeneous nuclear ribonucleoprotein A2/B1)
- CAVIN1 (caveolae associated protein 1)
- RPS27A (ribosomal protein S27a)
- ZFAND3 (zinc finger AN1-type containing 3)
- UBR5 (ubiquitin protein ligase E3 component n-recognin 5)
- RPS15 (ribosomal protein S15)
- RPL8 (ribosomal protein L8)
- RBM39 (RNA binding motif protein 39)
- CANX (calnexin)
- NPM1 (nucleophosmin 1)
- RPS23 (ribosomal protein S23)
- RPS8 (ribosomal protein S8)
- RPS16 (ribosomal protein S16)
- RPL38 (ribosomal protein L38)
- RAD21 (RAD21 cohesin complex component)
- S100A6 (S100 calcium binding protein A6)
- UBC (ubiquitin C)
- DEK (DEK proto-oncogene)
- TXNRD1 (thioredoxin reductase 1)
- TPM3 (tropomyosin 3)
- FNDC3B (fibronectin type III domain containing 3B)
- ITGB1 (integrin subunit beta 1)
- ATP5F1B (ATP synthase F1 subunit beta)
- CFLAR (CASP8 and FADD like apoptosis regulator)
- SRGN (serglycin)
- ANKRD11 (ankyrin repeat domain 11)
- S100A9 (S100 calcium binding protein A9)
- RPS29 (ribosomal protein S29)
- RPS24 (ribosomal protein S24)
- TPI1 (triosephosphate isomerase 1)
- RPS5 (ribosomal protein S5)
- DENND4A (DENN domain containing 4A)
- RPL32 (ribosomal protein L32)
- SERF2 (small EDRK-rich factor 2)
- SOD2 (superoxide dismutase 2)
- SDC4 (syndecan 4)
- RPS11 (ribosomal protein S11)
- RPL34 (ribosomal protein L34)
- SETD5 (SET domain containing 5)
- FUS (FUS DNA/RNA binding protein)
- PPIB (peptidylprolyl isomerase B)
- RAN (RAN, member RAS oncogene family)
- NAP1L1 (nucleosome assembly protein 1 like 1)
- DSCAM (DS cell adhesion molecule)
- YWHAE (tyrosine 3-monooxygenase/tryptophan 5-monooxygenase activation protein epsilon)
- MAP1LC3B (microtubule associated protein 1 light chain 3 beta)
- RPL11 (ribosomal protein L11)
- MARK3 (microtubule affinity regulating kinase 3)
- EEF1A1 (eukaryotic translation elongation factor 1 alpha 1)
- RPL7 (ribosomal protein L7)
- USP3 (ubiquitin specific peptidase 3)
- RPL12 (ribosomal protein L12)
- RPLP2 (ribosomal protein lateral stalk subunit P2)
- RPL23 (ribosomal protein L23)
- HNRNPK (heterogeneous nuclear ribonucleoprotein K)
- SIPA1L1 (signal induced proliferation associated 1 like 1)
- KDM3A (lysine demethylase 3A)
- RHEB (Ras homolog, mTORC1 binding)
- RPL28 (ribosomal protein L28)
- VPS13B (vacuolar protein sorting 13 homolog B)
- TRMT112 (tRNA methyltransferase activator subunit 11-2)
- ASTN2 (astrotactin 2)
- RAB1A (RAB1A, member RAS oncogene family)
- RPLP0 (ribosomal protein lateral stalk subunit P0)
- NNMT (nicotinamide N-methyltransferase)
- RPL5 (ribosomal protein L5)
- PTK2 (protein tyrosine kinase 2)
- WTAP (WT1 associated protein)
- ENO1 (enolase 1)
- NUCKS1 (nuclear casein kinase and cyclin dependent kinase substrate 1)
- TRA2A (transformer 2 alpha homolog)
- KTN1 (kinectin 1)
- RPS10 (ribosomal protein S10)
- CD99 (CD99 molecule (Xg blood group))

Set: Flutamide_NCI-H2030
Flutamide perturbation in NCI-H2030 cell line (Tahoe Therapeutics)
